Organism: Homo sapiens
Source: Harmonizome dataset LINCS L1000 CMAP Signatures of Differentially Expressed Genes for Small Molecules
Set type: small molecule perturbation
Association: gene-small molecule associations by differential expression of gene following small molecule perturbation
Measurement: gene expression by L1000 assay

Increased expression (44):
RSAD2 CST6 HLA-DQA1 TPD52 DPP4 CEP15 HMOX1 MMP10 CD40 CD55 MUC16 CXCL11 PRKAR2B NLRP2 NPAS2 AGR2 GCLM DUSP5 OAS1 UPP1 HSPA1A PLAAT3 VCAN MX1 C2CD2
1060P11.3 TNFAIP2 SQSTM1 DNAJC12 CHN1 TKT AMIGO2 THBS1 GNA15 CCR2 CSRP1 PLIN2 TXNRD1 SPON1 GREB1 MUC5B HSPA6 PSAP MAPKAPK5

Decreased expression (20):
- TRPS1 (transcriptional repressor GATA binding 1)
- HEY1 (hes related family bHLH transcription factor with YRPW motif 1)
- ZIC1 (Zic family zinc finger 1)
- BCHE (butyrylcholinesterase)
- NEFL (neurofilament light chain)
- EFEMP1 (EGF-like fibulin extracellular matrix protein 1)
- CXCL12 (C-X-C motif chemokine ligand 12)
- ADD3 (adducin 3)
- CSRP2 (cysteine and glycine rich protein 2)
- CXCL14 (C-X-C motif chemokine ligand 14)
- GLUL (glutamate-ammonia ligase)
- NDUFA13 (NADH:ubiquinone oxidoreductase subunit A13)
- TNS1 (tensin 1)
- SRI (sorcin)
- FABP7 (fatty acid binding protein 7)
- FHL1 (four and a half LIM domains 1)
- CA12 (carbonic anhydrase 12)
- KRT5 (keratin 5)
- SORBS3 (sorbin and SH3 domain containing 3)
- ABCA1 (ATP binding cassette subfamily A member 1)

Gene list: BRD-K64634304_Retinoic acid_SW620_6.0_h_40.0_um
